Organism: Rattus norvegicus
Source: Enrichr library DrugMatrix
Set type: genes differentially expressed in rat or human cells and tissues after a compound
Resource: https://ntp.niehs.nih.gov/drugmatrix/

Up-regulated or higher (246):
Abcc1, Abi1, Acadm, Acads, Adora1, Adora3, Agt, Ahcy, Akr1c14, Alcam, Anp32a, Apoa2, Apoc1, Araf, Arl6ip5, Asgr1, Atp2b1, Baat, Banf1, Brd2, C13h1orf115, C3, C4bpb, C9, Canx,
Capn15, Ccng1, Ccnt2, Cd2ap, Cdh1, Cdv3l1, Cfi, Cfl1, Chd4, Chst10, Churc1, Cideb, Clcc1, Clcn1, Col18a1, Comt, Copb2, Cops6, Copz1, Coq4, Cox17, Cp, Cpd, Cpne3, Creg1,
Csde1, Cxcl11, Cxcl9, Cxxc5, Cyp2c6, Dapk1, Ddi2, Ddx24, Ddx6, Dio3, Dkc1, Dnajc3, Dnase2b, Dus1l, Eef1b2, Eef2, Eif3a, Eif4a1, Ero1a, Esd, F5, Fads1, Fam107b, Fam111a, Fam162a,
Farsb, Fetub, Fgb, Fndc3b, Fth1, Furin, Gask1b, Gc, Gclc, Gda, Gdi2, Gldc, Glod5, Glul, Gnai3, Golga7, Grn, Gstp1, Gstt3, Gypc, Hand1, Hao2, Havcr1, Hcfc1r1, Hectd1,
Hmga2, Hmox1, Hnrnpa1, Hp, Hrg, Hsd17b6, HSD3B, Hspa5, Hspa8, Ibsp, Il6st, Inhbe, Insig2, Irf2bpl, Irf7, Itgb1, Kdelr1, Kdm5b, Khk, Klf6, Lamp1, Lamp2, Lcn2, Ldha, Ldhal1,
LOC100910973, Lsr, Lurap1l, Mag, Map2k5, Map3k12, Med1, Mgat3, Mgst1, Mif, Mpnd, Mpp1, Mrpl45, Msmo1, Mtdh, Mterf4, Mxd4, Nf1, Nfib, Nlgn2, Nop53, Npm1, Nsa2, Nt5e, Olig1,
Orm1, Ostf1, Oxr1, P4ha2, P4hb, Pabir1, Pah, Pgk1, Pgrmc1, Phlda3, Pigr, Pkdcc, Plcg1, Plg, Plpp3, Pmvk, Pon1, Popdc2, Ppfibp1, Ppp3ca, Prelid1, Prph, Psma4, Psmb10, Psmb3,
Psmb7, Psme4, Ptgr1, Ptpn21, Qki, Rarres2, Resf1, Rhoa, Rnaset2, Rnf10, Rnh1, Rpl10a, Rpl12, Rpl23, Rpl6, Rps15, Sars1, Sc5d, Scn4a, Selenbp1, Selenop, Serpina3c, Serpina3m, Serpina3n, Serping1,
Sert1, Sf3b2, Slc17a5, Slc22a1, Slc2a2, Slc40a1, Slc4a4, Smad5, Sod2, Sorbs2, Sox4, Srd5a1, Srrm2, Srsf11, Srsf5, Stap2, Stat3, Stk38, Tacr1, Tbca, Tmed9, Tmem176a, Tmem256, Tnpo3, Tpp1,
Trio, Trrap, Tubb4b, Tubb5, Uap1l1, Ube2e2, Ube2g2, Ubqln1, Ubxn6, Ugdh, Ugp2, Vdac2, Vegfa, Vps51, Wbp1l, Wfdc2, Ybx1, Yme1l1, Ywhah, Zfp36l1, Znrf1

Down-regulated or lower (354):
Pacc1, Nipsnap1, Fam98a, Ccn2, Jtb, C1h11orf58, Btf3, LOC685548, Rpl21, Yipf5, Guk1, Flna, Hif1a, Cisd1, Wdr83os, Gpx2, Taldo1, Ndel1, Tm4sf4, Bex3, Ckap5, Atg101, Dync1i2, Nfe2l2, Cox7a2l,
Trappc13, Aplf, Zfand6, Hspe1, Ptpn11, Gpm6a, Apoe, Srm, Arl2bp, Dis3l, Yrdc, Cav1, Pttg1ip, Tagln2, Immt, Mrps33, Nipsnap3a, Fhl2, Lsm5, Cuta, Ephx1, Cox19, Pnp, Pawr, Wdr36,
Cad, Nek7, Lgals3, Urah, Sms, Sub1, Tns1, Fbxw5, Acta1, Rpl32, Rbm8a, Tmem222, Prps1, Coa5, Ssr2, Rnasek, Nr0b2, Plpbp, Nedd8, Polr3b, Rbpms2, Btg3, Tpt1, Dpm2, Itih3,
UGT1A6, Rpl39, Zdhhc16, Ephx2, Tprg1l, Arid2, Dhrs1, Snn, Mdh2, Ca3, Ddx54, Cnn3, Rab5if, Mrpl28, S100a16, Txndc12, Rps10, Mat2b, Reep6, Dpp4, Ctsl, Cdc42, Prdx2, Cd14, Rps19,
Lage3, Ciapin1, Slc25a3, C1qbp, Polr2c, Rnpep, Atp5f1d, Nap1l4, Acadl, Tmem128, Dot1l, Atp5po, Wdr1, Ap2m1, Xylb, Shfl, Pigu, Rnps1, Polr2g, Ybx3, Lmcd1, Dab2ip, Rheb, Mrps30, Stmp1,
Osgin1, Grhpr, Kansl2, G3bp2, Eif3g, Gstm1, Psmd6, Rpl10, Sft2d2, Skic8, Cdr2, Rack1, Sdhd, Dnttip2, Rbpms, Usp14, Use1, Clns1a, Tsen34, Cox5a, Tpd52l2, Mpc1, Tspan12, Bcas2, Calm2,
Ndufa3, Ddx42, Timm10, Dsp, Higd2a, Tmem9b, Ccz1, Arl8b, Tmod3, Psmc1, Acaa2, Pdlim1, Tnfrsf12a, Adss2, Rraga, Tmem43, Hypk, Stmn1, Eif5, Cdc50a, Gpnmb, Pgam1, Col4a5, Lypla2, Psma5,
Puf60, Ndufaf8, Ankrd13c, Cfap20, Stk10, Hbs1l, Akr7a3, Mbd3, Klc1, Rps5, Tmem147, Ninj1, Ddx39a, Clp1, Rbp1, Xpo7, Poglut1, Upb1, Sod1, Atp6v1c1, Papss2, Nme2, Pole4, Uqcc2, Urm1,
Selenoh, Cycs, Nedd4, Rexo2, Psmd2, Arfrp1, Bri3, Atp5pb, Dlat, Tmed10, Fnbp4, Tsc22d1, Psmb2, Rps20, Rps11, Mgmt, Ccl2, Gsta2, Bsg, Snrpel1, Sec11a, Pgap6, Degs1, Kank1, Snx5,
Bzw1, Osbp, Acd, Jagn1, Psma2, Pfdn5, Atp6ap2, Echdc2, LOC120101643, Eif4e2, Hspbp1, Cr1l, Usp33, Tmbim6, Tmem50a, Tagln, Snrnp27, Psma6, Dynll1, Nsun2, Prdx1, Carhsp1, Polr1h, Enc1, Serpinb9,
Unc50, Ebpl, Fbxl5, Hsbp1, Fkbp1a, Macroh2a1, Pitpnb, Urod, Apoa1, Cops9, Exosc4, Armc10, Cib1, Memo1, Vps29, Abhd17c, Emc10, Gnb1, Decr1, Txn1, Plaat3, Acta2, Psmc5, Hprt1, Ndufa5,
Tceal9, Tspan31, Sqor, Atp6v1f, Eif4ebp1, Slc31a2, Commd8, Ube2z, Brox, Dusp2, Cyp2c22, Bax, Spns1, Eif2s1, Akr1a1, Kat2b, Eif2s2, Ppif, Tgm2, Gbe1, Mtarc2, Psmb4, Gspt1, Osbpl9, Serpina10,
Psmg1, Rpl29, Rrp7a, Nqo1, Fbxo9, Ppa1, Cavin3, Cdh17, Col4a1, Mrpl17, Slc38a4, Spp2, Hmgn1, Mrps12, Maob, Tes, Dync1li2, Micos10, RGD1561181, Rps17, Gusb, Pecr, Cdipt, Epcam, Cd63,
Ppp2cb, Fermt2, Arhgef7, Pfdn1, Alb, Ndufb11, Rps3a, Rps8, Itpa, Cox14, Aldh3a2, Gars1, C2, Sncg, Cstb, Timcc, Mfge8, Kdelr2, Eif4g2, Il15, RGD1565157, Atp5mc2, Ndufb8, Thoc5, Rnf128,
Mrfap1, Mrps7, Laptm4b, Nudt21

Set: Azathioprine-0.5 uM in DMSO-Rat-Primary rat hepatocytes-1d
